Organism: Homo sapiens
Source: Enrichr library RummaGEO DrugPerturbations 2025
Set type: genes differentially expressed after treatment with a drug or compound
Resource: https://rummageo.com/

Up-regulated or higher (751):
TMA7, DPT, SCN9A, PLPPR1, MSH4, MSR1, RAB33A, RUBCNL, C1R, GCSAM, ACLY, SYBU, FCGR2A, PCK2, S100A2, IKZF1, CA5B, LRRC8D, MPEG1, SLC16A9, PRNP, MYOZ2, CCNG2, TBC1D16, ARHGAP24,
MAGED2, SLC22A15, SCG2, PAMR1, TRAFD1, FAM20A, NCF2, DCN, P2RY13, DAPK1, TIAM2, NCF4, ADAM8, GAS7, NLRC4, VASH2, KCNG1, JAML, ATP6V1B2, CILP, ZNF217, MMP12, ATP1B4, ZNF544, ASNS,
PABPC1L, VAV3, TNNT2, CEP152, ALDH1A3, SACK1H, BCAS1, PAX1, FCER2, PRMT2, CD8A, GRAP2, RTN3, LPIN2, ATP9A, LAX1, STC2, MCF2L2, HPGD, ALDH18A1, CDKL2, BNC1, PCDH18, HEY1, SPATA21,
FCRLA, CD200R1, PLCE1, IL17RD, TTLL7, IL4R, BEST1, WDR1, PPT1, MCM10, TAGAP, PHF21B, CD163, PCDHB1, BEX4, VSIG4, BEX3, LUM, ACP5, GARS1, SFRP4, ZNF736, IL23R, SLC37A2, ACTC1,
NAP1L3, AHNAK2, MGP, IL21R, GPR137B, ITPR2, TYROBP, TXNDC5, NCOR2, DYNLT4, SLC25A43, ADORA3, KCNAB2, RIPK2, CA3, PID1, CDKN3, MAP3K1, RNF112, P2RY10, GXYLT2, SDC2, OSMR, SCD, CELF6,
GLIPR1, RUVBL1, CD69, TMEM63C, ZBED6, EVI2B, NEK5, ETV5, CCDC197, CLSTN1, CCDC163, FGF16, TMEM158, MMP9, MYH8, CTDSPL, MARCO, PCDHGA12, FAM81A, XDH, SUPT3H, TCF23, AFF3, QPCT, PTPN7,
PLA2G7, NES, CD300C, GK, TUBA1A, CKAP2, ZNF682, ZFP82, ABCC12, AK4, PLA1A, ASCL2, SCN5A, PDGFRL, MMAB, M1AP, HTRA1, SH3KBP1, ANO9, ZDHHC22, SHCBP1, KIF7, CYP2J2, GLIPR2, LGI2,
SLC7A7, CAB39L, MCU, ADAMTS5, PTGFR, CHL1, MYCBP, SELPLG, CDO1, ALDOB, CAMK2D, TINCR, CP, GPX3, FCHSD2, HNRNPC, KRT80, CDKN2B, INSYN2A, CXCR4, TYW1B, PITX1, ZNF8, SPA17, ZNF568,
RPS6KA6, FN1, EEF1A1, RGS6, TNFRSF19, ANGPTL7, CSNK1G1, LTB, ENTHD1, LILRB1, CFP, GDF11, ADI1, CD180, ENTPD7, LILRB4, SEC24D, ELAVL2, LYVE1, PLPPR3, KLHL4, IRF4, IL36R, CD33, CMTM3,
PTGS1, NOTCH2, NCAPG, C1QA, TMT1B, SESN3, NDUFA2, C14orf132, TFCP2L1, UST, EFNA5, KIFC1, SUSD1, DAB2, IGSF11, MYOF, RAB23, PENK, PTGIR, SPINT2, LEF1, VWA2, CSF1R, RAB36, FBLL1,
COL8A1, COXFA4L3, CLIC1, ORMDL2, VCAN, GFI1, LYZ, DUSP4, PCDHB11, CDPF1, CD3D, PGAM4, ITGA11, TNFSF8, CMTM5, NEK11, QPRT, C1QB, LILRB5, ZNF582, C1S, MKRN2OS, FMO1, PTPRE, PRKCD,
FIBIN, EID3, CLSTN2, PDGFRA, HPCA, CHRDL1, B3GNT5, SLC25A37, SLC7A1, CYBB, CHFR, TRIB3, ALDH1L2, FCER1G, PRKD1, TRIM71, EML2, CFAP74, EPHB3, SIGLEC9, SERPINE1, L3MBTL4, HAVCR2, CSTF1, THBS4,
ANLN, MYOM3, ZNF385B, ALOX5, HOXC13, EVC2, CD4, TTF2, LINC02798, MUSK, CAMK1G, PPM1E, IGSF6, DNA2, GAPT, CTSS, POLR1B, ZNF93, CCDC3, GPX8, AOAH, PLA2R1, STMN1, CD37, TTC8,
CXCL8, FAT1, RHNO1, MAP7, CD209, DHX34, GDF15, MS4A6A, MPZL1, CUBN, MS4A14, PNMA8A, MS4A7, TUBA1C, APOBR, PTPRC, CCDC80, PPP2R1B, MCHR2, APOBEC3C, ABLIM1, PAPLN, CMKLR1, FCN1, GMDS,
ST8SIA4, BASP1, DIRAS1, MFAP5, FBN1, NNMT, VN1R1, CD68, GALNTL6, XG, COLGALT2, PLAAT5, SH2D2A, SAMD3, LITAF, ASCL5, PNKD, PTGFRN, TLR8, TP53INP1, GRAMD2B, EMB, CD5, RRM2, AKR1E2,
RUNX1, PNMA1, ZNF502, KLF5, RIMOC1, SP140, IL18R1, COL9A2, TREM2, HTR2B, XPO4, ZNF155, STK26, IFT52, RAB31, DLEU7, DEF6, RMI2, TP53I3, H2AC25, C8orf44-SGK3, TMEM176A, RND3, FEZ2, CLVS1,
GSDME, ZNF512, ITGB2, TMEM169, PARP4, S100A10, HACD4, C19orf81, CRB1, TRIM38, ARMCX2, ERFE, CCR1, ADA2, NOVA1, PTK2B, DOCK2, LNP1, GLMN, DPP4, SLC24A4, WIPF1, GALNT3, ANTXR2, FCGR2B,
SLC35D2, NOX4, PREX1, NEK3, NELL2, PFN2, SOAT2, OMD, JHY, LPAR1, ADAMTS3, LARP6, RIMKLA, PPM1M, CLIC4, MAP3K21, PRICKLE2, ZDHHC11, PPM1H, CNDP2, ADAMTS2, DDAH1, CCL18, CLEC10A, GPNMB,
P2RX1, NCS1, CDHR1, C1QC, SNX10, HS3ST3B1, LGMN, ITGAM, SYNE3, OXCT1, MS4A4A, IFFO2, NAB2, TTC9, MYH3, SIDT1, UGT8, ASPHD2, GNG2, LILRA6, CYTH4, PCDHB4, TESPA1, SHISAL2A, CTNND2,
AIF1, GRM1, SFRP2, EDA2R, MRC1, PTPRD, NRCAM, SLITRK4, ZNF506, BTLA, IFI30, C3AR1, MAPK4, VTCN1, OTULINL, ALOX5AP, TRABD2A, PRKCZ, SRPX2, HHAT, PTTG1, FSTL1, NPL, COL12A1, FRMPD2,
MOXD1, LDLRAD3, LRRC23, ZNF200, APOL6, PHLDA1, JAM3, CD163L1, STRIT1, S100A13, PTAFR, LAMP3, RAB19, TP53BP1, SDCBP, TNFRSF12A, AP1S3, L1TD1, TNFRSF10B, VSTM2L, TGFBI, SLC30A1, B3GALNT1, NBDY, PYGL,
F3, COL20A1, ADRB2, CDKN2A, ERBB3, TRPV3, SCG3, HCK, SLC9A9, CCN3, GSR, PTPRJ, RBBP8, PDE3B, AEN, RGS2, C3orf52, EPB41L3, SYTL4, CES2, TTC24, MLLT11, SYK, CTRC, SERPINA1,
BNC2, CD2, SLAMF1, ADGB, SAMSN1, MYO9A, ITPKA, DOK4, CMTM7, PRUNE2, PTPRU, CDR2, TOX4, LCK, HNMT, TMEM35B, ADH1C, RPL9, BTK, CYP26B1, MED12L, CD28, SFRP1, STXBP2, MYBL2,
FBXL2, RCAN1, RTL9, S100A6, ZNF606, CAMK1D, C5AR1, SIGLEC1, TIGIT, TRIP13, ZNF556, ADAMTS14, SASH3, CYS1, TIPE2, KIAA0319, EFCAB10, IGFN1, PANX2, MYH6, SAA2, CYFIP1, MND1, DGKI, CDKN2D,
PARVG, F13A1, SF3A3, GFRA2, MSL3B, DNAJC6, EIF4A1, MYL4, MBNL3, RUNX2, TMEM43, KCNB1, SEPSECS, TMEM178B, LTK, CLMP, RASSF2, TUBB6, MAN1A1, TBX18, PHYHIPL, DMRTA1, ANGPTL5, SCRN1, POC5,
BID, MEST, MFAP3L, PEG10, PDLIM3, CXXC1, ANXA2, DRAM1, ZNF382, TTK, ADCY7, COL5A2, SLC38A1, FGD2, RORB, EFEMP1, KLHDC7B, AIG1, WEE1, PTGES, TMC8, CBR1, APBB1IP, ZSCAN32, TET3,
PPIA, BLNK, KIAA1549, ARB2A, NDN, FGF21, PROX1, ST8SIA2, IL7R, TEP1, PHOSPHO1, GBP2, RUNX3, RORA, NME1, ARHGAP9, EGR1, TTLL1, DOCK8, SUSD4, GPR171, TNNC1, CHRNA1, ADNP2, RIMKLB,
THEMIS2, HYDIN, MEDAG, PIK3AP1, ANXA1, RGS1, SLCO1B1, CNTNAP4, IL10RA, GUCA1ANB-GUCA1A, IPCEF1, SARDH, PTPRH, LAIR1, MYCL, MRO, MAPK1, ARPC1B, DCLK1, FREM1, UTS2R, GPR156, SUMF1, DENND2D, NHLH2,
PLA2G2D, SLC1A5, LAPTM5, C4A, SATB2, GPR183, ANAPC7, EZR, ARHGAP30, SLC7A11, LMX1A, ADCY8, MTHFD1L, ABI3BP, RNASE6, SVEP1, ITGB8, BICD1, NCKAP1L, ATP1A4, ARMCX1, LPAR5, GNA15, MARCHF1, HOXB3,
HTRA4, ALDH3A1, EXOSC7, DNAJA4, PLEK, MANF, PLCB2, ITGAL, FCGR2C, RAN, ZC3HAV1, FOLR2, TFPI, TRIM14, MAPK1IP1L, ARL4C, CD53, BIN2, RFX8, MAGED4, LRP8, FPR3, ANKRD1, COTL1, PCDHB14,
ZDHHC11B

Set: GSE129811 5 V 0 NIACIN HUMAN
Study: GSE129811
